CPC012 HCC515 6H-BRD-K56653679-10.0
Homo sapiens, Enrichr library LINCS L1000 Chem Pert

Set type: genes differentially expressed after treatment with a drug or compound
Resource: https://clue.io/

Up-regulated or higher (66):
- ADCY2 (adenylate cyclase 2)
- CCP110 (centriolar coiled-coil protein 110)
- GYG2 (glycogenin 2)
- DMWD (DM1 locus, WD repeat containing)
- RFC5 (replication factor C subunit 5)
- FOXC2 (forkhead box C2)
- C5 (complement C5)
- AKAP9 (A-kinase anchoring protein 9)
- PMEPA1 (prostate transmembrane protein, androgen induced 1)
- DTNA (dystrobrevin alpha)
- CALM3 (calmodulin 3)
- NRG1 (neuregulin 1)
- BSPRY (B-box and SPRY domain containing)
- NQO2 (N-ribosyldihydronicotinamide:quinone dehydrogenase 2)
- FNBP1 (formin binding protein 1)
- CORO1A (coronin 1A)
- ZNF586 (zinc finger protein 586)
- ADGRG1 (adhesion G protein-coupled receptor G1)
- CD44 (CD44 molecule (IN blood group))
- COPZ2 (coat protein complex I subunit zeta 2)
- PTPRJ (protein tyrosine phosphatase receptor type J)
- FGA (fibrinogen alpha chain)
- LHX1 (LIM homeobox 1)
- EML3 (EMAP like 3)
- HFE (homeostatic iron regulator)
- KLHL26 (kelch like family member 26)
- AASS (aminoadipate-semialdehyde synthase)
- DICER1 (dicer 1, ribonuclease III)
- FPGS (folylpolyglutamate synthase)
- BATF (basic leucine zipper ATF-like transcription factor)
- CLCNKB (chloride voltage-gated channel Kb)
- PPAN (peter pan homolog)
- CCND2 (cyclin D2)
- ANKRD12 (ankyrin repeat domain 12)
- ATP2C1 (ATPase secretory pathway Ca2+ transporting 1)
- GJB3 (gap junction protein beta 3)
- ACSL5 (acyl-CoA synthetase long chain family member 5)
- CDK16 (cyclin dependent kinase 16)
- MEIS3P1 (Meis homeobox 3 pseudogene 1)
- CENPC (centromere protein C)
- PTK2B (protein tyrosine kinase 2 beta)
- MARS1 (methionyl-tRNA synthetase 1)
- FAM13B (family with sequence similarity 13 member B)
- HSP90B1 (heat shock protein 90 beta family member 1)
- MAP2K2 (mitogen-activated protein kinase kinase 2)
- HSPG2 (heparan sulfate proteoglycan 2)
- PWP1 (PWP1 homolog, endonuclein)
- ADRA1A (adrenoceptor alpha 1A)
- BAZ2A (bromodomain adjacent to zinc finger domain 2A)
- CLN5 (CLN5 lysosomal BMP synthase)
- IGHM (immunoglobulin heavy constant mu)
- NREP (neuronal regeneration related protein)
- DSG2 (desmoglein 2)
- HUNK (hormonally up-regulated Neu-associated kinase)
- KIF18B (kinesin family member 18B)
- TWF2 (twinfilin actin binding protein 2)
- ALG8 (ALG8 alpha-1,3-glucosyltransferase)
- BRD3OS (BRD3 opposite strand)
- HAVCR1 (hepatitis A virus cellular receptor 1)
- ARID4B (AT-rich interaction domain 4B)
- MTMR7 (myotubularin related protein 7)
- AKAP8L (A-kinase anchoring protein 8 like)
- NBR1 (NBR1 autophagy cargo receptor)
- TBC1D1 (TBC1 domain family member 1)
- NCR3 (natural cytotoxicity triggering receptor 3)
- HNF4G (hepatocyte nuclear factor 4 gamma)

Down-regulated or lower (68):
- KYAT3 (kynurenine aminotransferase 3)
- GAP43 (growth associated protein 43)
- CDC25B (cell division cycle 25B)
- ADH7 (alcohol dehydrogenase 7 (class IV), mu or sigma polypeptide)
- CD207 (CD207 molecule)
- EIF2B3 (eukaryotic translation initiation factor 2B subunit gamma)
- CBX1 (chromobox 1)
- CCN2 (cellular communication network factor 2)
- CEP164 (centrosomal protein 164)
- ABCC8 (ATP binding cassette subfamily C member 8)
- ARL4C (ARF like GTPase 4C)
- SFN (stratifin)
- CYFIP2 (cytoplasmic FMR1 interacting protein 2)
- BHLHE40 (basic helix-loop-helix family member e40)
- FOXF1 (forkhead box F1)
- API5 (apoptosis inhibitor 5)
- DCP1A (decapping mRNA 1A)
- EIF1AX (eukaryotic translation initiation factor 1A X-linked)
- ARID5B (AT-rich interaction domain 5B)
- ASGR1 (asialoglycoprotein receptor 1)
- TBC1D31 (TBC1 domain family member 31)
- ITPR2 (inositol 1,4,5-trisphosphate receptor type 2)
- ADCK2 (aarF domain containing kinase 2)
- DCPS (decapping enzyme, scavenger)
- CCDC40 (coiled-coil domain 40 molecular ruler complex subunit)
- DOP1A (DOP1 leucine zipper like protein A)
- FAIM (Fas apoptotic inhibitory molecule)
- CCDC181 (coiled-coil domain containing 181)
- INPP5D (inositol polyphosphate-5-phosphatase D)
- CDT1 (chromatin licensing and DNA replication factor 1)
- CYP2A7 (cytochrome P450 family 2 subfamily A member 7)
- ATP2B1 (ATPase plasma membrane Ca2+ transporting 1)
- ADIPOR2 (adiponectin receptor 2)
- ATXN7L1 (ataxin 7 like 1)
- LDHC (lactate dehydrogenase C)
- CENPS (centromere protein S)
- CSH1 (chorionic somatomammotropin hormone 1)
- PIN1 (peptidylprolyl cis/trans isomerase, NIMA-interacting 1)
- CNTNAP1 (contactin associated protein 1)
- ACVRL1 (activin A receptor like type 1)
- CUL4A (cullin 4A)
- ALDH1L1 (aldehyde dehydrogenase 1 family member L1)
- DNASE2 (deoxyribonuclease 2, lysosomal)
- PPP1R17 (protein phosphatase 1 regulatory subunit 17)
- SMNDC1 (survival motor neuron domain containing 1)
- FMO2 (flavin containing dimethylaniline monoxygenase 2)
- BABAM2 (BRISC and BRCA1 A complex member 2)
- RAB21 (RAB21, member RAS oncogene family)
- COG7 (component of oligomeric golgi complex 7)
- CAPNS1 (calpain small subunit 1)
- CREBBP (CREB binding lysine acetyltransferase)
- IARS2 (isoleucyl-tRNA synthetase 2, mitochondrial)
- SPAG7 (sperm associated antigen 7)
- TP53BP1 (tumor protein p53 binding protein 1)
- CIRBP (cold inducible RNA binding protein)
- HIRA (histone cell cycle regulator)
- CACNB1 (calcium voltage-gated channel auxiliary subunit beta 1)
- CCDC33 (coiled-coil domain containing 33)
- DENR (density regulated re-initiation and release factor)
- ADH5 (alcohol dehydrogenase 5 (class III), chi polypeptide)
- CAPRIN1 (cell cycle associated protein 1)
- PRKAR1B (protein kinase cAMP-dependent type I regulatory subunit beta)
- ABLIM1 (actin binding LIM protein 1)
- CARMIL1 (capping protein regulator and myosin 1 linker 1)
- COMT (catechol-O-methyltransferase)
- CSPG4 (chondroitin sulfate proteoglycan 4)
- SYNE2 (spectrin repeat containing nuclear envelope protein 2)
- CYB5R4 (cytochrome b5 reductase 4)
